Gene set: YAE1
Species: Homo sapiens
Database: Harmonizome dataset CM4AI KOLF21J CRISPRi Gene Perturbation Atlas
Description: YAE1 maturation factor of ABCE1 (NCBI Entrez Gene Database, 57002)
Set type: gene perturbation
Association: gene-gene perturbation associations by differential expression of gene A following perturbation of gene B
Measurement: gene expression by RNA-seq

Increased expression (798):
EPHB2, SRPX, PLXNA4, GYS1, HECA, PRTFDC1, BCORL1, MAGEE1, PIP4K2C, MCF2, MYT1, P2RX4, TEX2, PNPLA6, GOPC, ARAF, TAF1C, DSCAM, FAM43B, CYLD, RHPN1, MALL, MZF1, FCHSD1, RASAL1,
SLC4A4, RAB25, MAD2L1BP, CRLF1, TSACC, LRRK1, STK11IP, TYSND1, MROH1, CCDC3, SEC14L2, NPHP1, ZNF598, CD44, NPTX2, COLQ, TAS2R4, HSF5, CLK1, TMCO6, LAD1, KCNC3, CTDP1, CTC1, RNF19B,
IFT46, YJU2B, EHHADH, KIAA1549L, TRAF1, MATCAP2, ETFDH, ZNF488, SNX15, CLPSL2, QTGAL, MRM1, DNAAF4, LAMC2, TMEM269, DYNC2LI1, CLEC2L, MMP2, ZNF214, EEF1A2, NR4A1, EFCAB10, MCAT, ARL4D, NPIPB12,
SACK1H, NALF2, PJVK, WFDC3, EXO5, KCNJ3, CSTL1, ZNF614, ZNF181, DCDC2, FRMD1, ETNK2, TINCR, ERMARD, CA10, TGFB3, OSBPL7, LMO1, ZNF800, RGPD4, NALCN, NEU1, GABRA2, FAM86B1, STAG3,
DIRAS1, KDM6B, SIRT2, ZNF234, CEP19, TNFAIP3, FGFR3, SLC22A13, BMP8B, USP51, MEF2C, ZNF550, DRP2, SARDH, ZNF792, CHGA, TGFB1, ANXA9, ADAMTS14, EBI3, MICB, SNAI1, PFKFB2, MAP3K8, PRSS23,
ST8SIA5, PCDHGA11, FAM161B, DGKA, ZNF768, ACAD9, TBL3, PSTPIP1, PYGM, NTNG2, TNS2, TMEM213, GNB3, ZNF408, TXK, TMEM88, KLHL26, WDR24, C5orf47, LOXL1, HACD4, ERLIN1, MFAP3L, HYDIN, LONRF3,
ZNF343, DRG2, CCDC33, DPPA5, MYL5, TTPA, KCNE3, SYNDIG1L, EHBP1L1, B3GNT7, CIART, LGALS1, ARHGEF25, IL18R1, CFAP57, SLC22A4, PRDM1, NMUR1, CAND2, SP6, TMC4, TMC3, RAC2, GALR1, ZNF324,
CCDC61, TFEB, TMEM115, ASIC1, BEST1, SYT13, GPSM1, PRDM6, ANKRA2, SPATC1, ABHD14B, ZNF600, CATSPERB, IGSF22, NEURL4, TFF3, NPIPB4, CASKIN1, LEF1, PDE1C, RNF113A, OAF, RNF25, MTSS1, CACNG2,
BARX1, RGS22, RGS20, ESRP2, PPOX, RBM48, SPAG4, ZMYM6, NOMO2, DUSP1, GBA1, TLCD3B, H4C2, METTL25B, CFAP91, DHFR2, GLYATL1B, SNORC, SPDYE12, DYNLT5, FNDC10, RAMACL, LOC107985101, CIROZ, BMAL1,
STUM, TMEM106A, BNC1, GPR37, PUS10, TKFC, CLDN19, MAN1C1, SAPCD2, EFNB1, ZNF79, ESS2, MISP3, BORCS8, LRRC51, COXFA4L3, RASSF10, SLC16A14, FLYWCH1, ADAM32, LRRTM2, ALOX15, NPR1, ADAMTS5, RFESD,
SMN1, GRHL1, NYAP1, RFT1, NR1H3, ENPP4, WTIP, DACH1, VPS11, PZP, BICC1, TM4SF20, SYNPO2L, USP27X, MAP7D2, ZNF888, ZDHHC8, TTC39A, ZNF469, ELMO2, TNNI3, PNMA6A, CFHR5, SMOC1, NDRG4,
VIT, IRF4, SNX21, PPP1R42, PRRG3, MEDAG, KCNG1, CUL9, CBLN1, TMEM234, TMEM233, HCN2, STYK1, SCRT2, MLPH, C1orf87, ZNF583, USH1C, CES3, IZUMO4, CTBS, LIPG, SLC4A11, PPP2R5B, IL1RAPL1,
ERV3-1-ZNF117, TMEM92, PCDHB14, PRB2, TFPI, STXBP2, CBR3, PRKACA, MATN4, TMCC2, NEIL1, NRDE2, SLC4A3, MRPL48, NGF, NEK8, ITGA11, PTPN23, PLEKHF1, NTF3, IGF1, PTH2R, C6orf136, FANK1, SULF1,
FNDC4, MATN1, WFIKKN1, LRRC32, CCDC88B, ZKSCAN7, TMEM187, ATP10A, HFE, NCR1, IFIH1, RPRM, SLC38A5, CTSK, LMF2, PLAC8, FBXL3, RIPPLY3, NHERF2, CYP46A1, MATN2, BANK1, USP18, KLHDC8A, IER5L,
INF2, KLF5, LAYN, CREG2, SNX32, S100A16, KCTD21, TMBIM1, MPV17L2, PREB, AFAP1L2, PTRH1, PF4, SDE2, MCAM, TIGD6, OXSM, LCN9, LHFPL1, JAK3, NOX1, C2CD4C, SYNE3, SATL1, TTLL11,
PVR, POLN, TGFB1I1, IGFBP3, CLIC5, CFAP36, ANKLE1, ZFAND2A, EMX1, SEC14L5, BAHCC1, CCDC184, GPR18, PCYOX1L, MUC12, C15orf61, SOD3, CST6, FBXO43, HSD11B1, TRPM6, NAT1, C19orf18, NKAIN4, SLC17A6,
ADAP2, NICN1, RAPGEF3, PAQR8, ZNF384, GABPB2, MAP1LC3B2, THEM6, NUTM2E, DDIT3, PEX11B, WBP2NL, RPS6KL1, TRPM2, ZBED8, ADCY6, GAS2L1, C2orf81, ABCD1, FSTL3, CHAF1B, GPR149, RIN3, USP38, CIB4,
PCSK1, MGAT3, GSDMD, CKMT1A, NDOR1, ITGA3, SIDT2, ANKRD37, TRIM23, SLC36A1, ZNF823, LRRC37A3, FZD1, SMG8, ITGA4, ENDOD1, SIPA1, ST18, IFI30, GSDMA, RIBC2, A1CF, RASL12, B3GAT3, ARHGEF6,
GABRG2, RGS2, TRIM9, TMSB15B, CDC42EP4, WBP4, LRRC8B, PHTF2, GTF2H1, MED24, HSPA12A, PER3, WBP2, DGCR8, TBC1D13, CLPB, TPRA1, NFYC, TMEM163, KSR2, GABARAPL1, MSANTD2, SLC9C1, ANO5, PRKCQ,
NMNAT3, HYAL2, PDCD4, CCDC86, CRNKL1, TCFL5, ZNF347, BUD13, ZBTB2, SGTA, SFXN2, MISO1, BBC3, PPIC, THAP2, TFAP4, GEMIN2, MAP3K11, ZNF140, LBH, ZDHHC7, TMEM116, TSC2, YPEL1, ARFIP2,
PPP1R13B, PLEKHF2, DENND6A, METTL9, MYO5A, GABBR1, ICA1, PPARA, CD164, N4BP2, LHFPL2, YTHDC2, CACNA1A, XRN1, RAMP2, PTPA, SERPINB1, NAXE, WDR35, TLE4, FAM234B, SHARPIN, CUL3, CFDP1, RBM25,
KIRREL3, TAF8, BEX5, ZNF585B, ABCB7, ZFTA, PALS1, SELENOH, MTA2, PRKAA1, POLL, PIGP, KCNMB4, ZNF107, HIRIP3, ERVK3-1, LSS, EDF1, DHTKD1, SLCO4C1, MMP17, CSTF3, UHRF2, NAT14, VKORC1L1,
SFMBT2, DUSP6, HNRNPUL1, EEF2K, RARS2, CEBPZOS, HIVEP1, UBE2J2, RBM12B, ENOX2, HAPLN3, CBX3, CSMD2, MAP4K5, AASS, RGS7, UCHL3, DLGAP5, TMEM132B, TRAPPC8, TFAM, L2HGDH, PRDX2, DNMBP, TOP1,
NF1, IER2, ZNF518A, PPP1R9A, FHOD3, SSBP1, L1TD1, DCTPP1, FBXO25, BMPR1A, YEATS2, ZNF217, SF3B5, QSOX1, TOB1, ARL4C, PHAF1, SLC16A2, BAG6, MAPK14, HMG20A, NRXN1, CNIH1, SYNE2, ZFP37,
ZNF248, ACAP2, HNRNPH1, GALNT6, HS3ST3A1, ATP6V0D1, GTF2E1, ANAPC4, ELOVL6, MBOAT7, DMRTA1, BIN1, ZYG11A, ANG, HAVCR2, ARHGAP29, KCNK5, TRIM47, ATP1A3, LIFR, TSPAN15, RAG1, NCEH1, TLCD1, SH2D3C,
CEND1, RUSF1, RNPC3, LSMEM2, CDC25B, SPART, DSCC1, CTTNBP2NL, MBD4, INSR, XKR6, CWC27, TAF15, SDF2L1, BAG2, IGDCC4, MIA3, SYPL1, CDKAL1, CCNT2, ZBTB48, TIPE1, ATP7A, TMEM127, SLC2A4RG,
FAM8A1, ZNF764, KIAA0040, MICAL1, TRAPPC2B, GK, IZUMO2, CNEP1R1, CD4, EML2, SLC16A12, NBPF19, RFX4, IPCEF1, DISP3, HPDL, TRIM45, BMI1, MRPS18A, ZNF200, GPS1, SPMIP4, TRMT9B, SNCAIP, ATP5IF1,
ODC1, TANK, TCF4, PCCA, RIMS2, MAU2, CNOT12, C18orf54, SIRT5, TDP1, VAPA, RAD50, NR2C1, CASC3, SPINDOC, MEGF10, RNF138, PSMC3, CKAP5, ACYP2, EIF4EBP2, GNGT1, H2AX, RNF8, LRRFIP2,
TSPAN11, WWP1, MAPK8, UBE2E2, CYB5A, DNAJC9, SMARCB1, MRPS31, DAB1, CENPF, CASP8AP2, AARSD1, FBXO16, HLA-B, ADSL, MTIF3, RPS6KA2, RIOX1, SMYD4, LINGO2, SPOP, CDT1, UBE2G1, GRPEL1, BANF1,
INTS2, FMC1, TFCP2, STK4, PPA2, ITGA2B, PIGM, PLCL2, SHANK2, HMGXB4, DNAJC6, DVL2, ZNF875, NDUFS4, FAM3C, E2F7, NEMP1, CHSY3, WDR48, NOC3L, RAB3C, CDKN2AIP, ADGRG6, ZNF346, SSBP2,
ATG10, E2F6, ARL4A, STX2, DDHD1, IFITM2, RPL31, APLP2, PCNX4, SMO, VAV3, KDM4C, SH3GLB1, MTF2, INTS13, SCARB1, NKAIN3, GNB4, PIEZO2, AR, ZYX, ANKRD26, SNX7, TSPYL1, MPHOSPH8,
PPM1B, WDR59, ARFIP1, KIF2C, RPL23, ANKRD40, EXOSC6, ELK4, RPS19BP1, IFT52, NDC80, TRIM14, CISD1, TRIOBP, SNW1, EVA1C, DLG3, NPTN, THADA, THUMPD1, NUDCD2, RBM27, SLC4A7

Decreased expression (1000):
ELAC2, ZC3HC1, C1orf159, PLSCR3, FOXH1, OMD, TFIP11, NBR1, GALNT11, ASPHD1, RRAGC, TYW3, EDRF1, TUT7, RAB28, BOK, PCSK6, SAMSN1, TMC5, GLT8D2, ERCC6, NRP1, NEDD9, RIC8A, TMEM50B,
CDR2L, ACOX3, TBC1D23, EXOSC3, ZNF212, MT1E, PURA, CCDC28A, SYTL1, SDC1, SERHL2, ABCA3, MYO1C, CMTR2, TMEM143, NECAP2, SUSD1, ZNF232, CROT, NUDT7, CACNG5, PPP1R11, AP4S1, PLIN2, MOCS2,
SYCP2L, ZNF202, ZBTB6, SRC, ATG2A, AKAP17A, ATP6AP1, TRHDE, TAB3, BPHL, LRRCC1, THG1L, KTI12, ST3GAL1, VWCE, GPR135, FOXK1, SLC35A1, CNGA1, CYB5D2, TSPAN2, TMEM42, CSGALNACT2, STX1B, CLDN12,
ANKRD36B, ZNF71, NFIC, MRM3, TIMM29, SELENOP, SELENOV, ZNG1E, ACSL3, C14orf119, SCAPER, ZNF595, CTBP1, FAM174B, PCF11, HACL1, PRMT7, ABCC5, TMEM178A, HSDL1, STIMATE, CHCHD4, RAB5C, BTBD10, DAB2IP,
KATNAL2, BCL9L, CEP85, ULK1, DHX8, TTN, CCDC88C, SLC7A11, BCL2A1, ITGAD, CFI, GAGE12C, SAGE1, SEZ6L, OR2K2, KRTAP2-3, KRTAP2-1, MZB1, HLA-DQB1, EIF4E1B, LRRC27, GCNT3, ALPP, ALPI, GOLGA8O,
TRIML1, BEX4, SLC17A7, ADRA2B, TEX26, SYT5, MARCO, C22orf31, ENO3, EOMES, SFTA2, MAP10, ALOX12B, BOC, ADAM12, TM4SF19, OTP, DDI1, ESPNL, KCNA5, OR2C3, SERPINB3, SERPINB5, SPATA16, DAGLA,
SPTA1, FAIM2, TMEM252, LMAN1L, TSPAN16, CLUL1, KRTAP3-2, KRTAP3-3, KRTAP3-1, NKX6-2, KCTD18, KRTAP10-3, KRTAP10-2, OR10S1, MNDA, SPRR4, SPRR3, CYTH4, MYH7B, HSPA4L, SH2D1A, HAND2, SCN1B, IDI2, HIGD2B,
SOSTDC1, OR4D5, HOXA9, ATP10B, DAPL1, PRTN3, PENK, GPR65, GPR61, OTOP1, PLAC1, DLX1, CDH17, B4GALNT1, OR1J4, MAGED4B, EPOR, AGAP2, CCL4L2, GDPD2, FCRL1, FCRL4, PLD6, ACSBG2, ARL9,
ZC3H12A, CRYBA2, CRYBA1, CRYBA4, RWDD2B, TAAR9, CTXN3, HLA-DOB, C8B, MAP6, SERPINI2, ANTXRL, HLA-DQA2, UTS2R, AVIL, SAMD7, SAMD9, LENEP, AQP12B, PRPH, PSMG2, ILDR1, MUC7, MUC4, CFAP44,
KLK9, SST, CYP24A1, ZFP92, LACRT, C8orf89, ANKRD20A1, PATE4, HOPX, RGCC, KISS1, CDK20, NRIP3, LOC102723971, KRT6C, KRT6A, COMP, MS4A1, DSC1, ISLR, CCL13, CCL14, CCL15, SERPINA3, GAGE13,
PRR23A, COX7B2, P2RY10, LMOD3, AGXT2, SLC35C1, TECPR1, C2CD4B, C22orf42, RSPH10B, ODF1, CGB8, SMR3B, COX6A2, IRGM, TRIM54, CYS1, APOC3, OR4A16, TREH, ARG1, HKDC1, CAMTA2, NPFFR2, HOXD8,
HOXD9, HOXD1, HOXD3, TNP1, WFDC5, PRM1, SEBOX, BPIFB2, RNASE13, KLHL41, TAS2R50, NODAL, LCN2, DNAJC12, DUOX2, CDHR4, CYP1A2, OR5H14, OR7E24, GLOD5, CTAGE9, CTAGE1, CXCR1, CLRN1, CRYBB3,
SLC9B1, RETNLB, PRSS2, CYP2C18, ETNPPL, C11orf91, SPANXN4, BTNL8, SPANXD, KCNS2, OR2M4, S100A12, S100A14, ZDHHC11B, KRT38, EHF, HSD17B13, TESPA1, ZNF541, KRTAP20-3, KRTAP20-4, CTLA4, PIK3IP1, ACCSL, GABRB1,
SLC13A2, RGS11, LCE6A, OR10J5, RBMXL3, HAMP, RFX8, IBA57, APLNR, CSF2RB, KRTAP19-6, KRTAP19-4, KRTAP19-5, KRTAP19-8, GNA15, NEUROG1, TMEM132E, MYOD1, FDCSP, TMEM102, NPPA, KRT4, KRT9, TFAP2B, TFAP2D,
PCDHGB5, VAX1, NPIPB15, APOF, CABP7, FBXO32, RAI1, TIGIT, PYHIN1, ECE2, MPC1L, KIR3DL2, KRTAP21-2, KRTAP6-3, DES, CPO, KRT15, KRT13, KRT12, PAG1, NBPF4, MFSD6L, PLEKHS1, CIDEC, ZNF479,
GPR50, OR4B1, HSPB9, ZKSCAN2, TCF21, ZNF676, PRSS56, C4orf51, IHH, CSF3R, TBC1D28, WDFY4, SLC27A2, ALOX15B, SLC24A4, IFI16, SUN2, ACKR4, ACKR1, ACKR3, FAM25C, C5AR2, ABCA12, EPO, PAGE2B,
SLC7A7, DAND5, USP17L4, OR2AP1, FUT6, FUT5, FUT3, SFN, MT1A, MMP8, CBFA2T3, SLC5A5, KRTAP10-5, PATE3, RNF223, FGF18, FGF16, KCNJ11, KCNJ18, AQP1, APOL4, APOL1, NOS2, TRPM8, SULT1C3,
SPACA5B, PIK3R6, CGA, FEV, SEC31B, DLG1, DUOXA1, DUOXA2, FTMT, GRAP2, SLC28A1, SYTL4, IL10RA, MFNG, LRRC30, LRRC31, THEM5, LHB, SAP25, GABRG1, SLX1B, ISX, OR10G9, GRIK3, SGSH,
ADAM21, ANXA1, HOXD13, HOXD10, NATD1, OPN1SW, TCN1, GPRC5C, AHSG, KRTAP9-8, KRTAP9-1, CEACAM20, OR4M2, SGMS2, HOXD11, OR14A2, NLRP5, DKK2, LOXL4, ZNF774, GLB1L, MAGEC1, NEUROD2, IRX4, IRX1,
APOA5, APOA1, DCST1, ANKRD30A, PITX2, TSSK1B, CD37, KAT2B, OR9K2, ZC2HC1B, ALDH1A2, KRTAP13-4, IGFN1, OR51A4, NPR3, GRM2, HOXB6, OR4E1, NR2F1, ELL3, OR4C45, TPH1, SNAI2, HRG, GPR78,
CYP17A1, SLCO6A1, SMCO3, PRSS21, KRTAP4-9, KRTAP4-4, KRTAP4-7, KRTAP12-3, KRTAP12-4, BTBD16, PROM2, OR5AS1, FGF9, FGF7, FGF3, SGCG, MIXL1, CNTN2, ZNF169, NPB, EMCN, LHX1, ALDH8A1, DNAH2, KRTAP5-3,
KRTAP5-8, NR4A3, TP53INP2, XAGE5, XAGE3, LOC102724877, BSPRY, ZNF804A, UPP2, FAM9C, GRIFIN, TMEM132C, GAD1, RTP1, PRR22, ITIH1, ITIH4, ITIH6, MAS1, TPPP, FAM181A, SPACA5, SPACA1, PLXNA2, OR4P4,
UBE2NL, MRC1, SULT6B1, LGALS2, TBC1D3, SLC39A12, TAS2R19, TAS2R13, DIO1, DIO2, PPP1R2, B3GNT9, RHO, KRT75, KRT74, KRT76, KRT72, KRT78, NT5M, NT5E, TMEM200C, LBX1, CRYGS, CRYGC, SLC43A3,
NAA11, HBM, OR52J3, HEPHL1, ICOS, WNT8A, LARP1, FOXJ1, S100A9, S100A5, LONRF2, RIMBP3B, ZNF691, PHEX, GMNC, OR1D2, DLL4, LGI1, SPDYE11, ATP8B3, DPPA2, IVL, MEIKIN, GAGE12F, MCOLN3,
CRIP1, GCC1, RLN3, BCHE, PPIAL4G, TSSK2, ACTL7A, ARRDC3, GPHB5, SH3RF2, MROH2B, PRLR, TMEM79, OR1L8, OR1L6, OR1L3, RDH12, TDRD9, TDRD7, HPGD, PTGER4, OR13C2, OR13C8, BSN, ABCG5,
CYP1B1, SPATA31A7, KRTAP4-11, TRAT1, ADGB, OTUD6A, BRS3, OR2W3, TCAF2, TRIM74, SP7, LYZL6, ARSA, FBLN5, PMFBP1, SLC23A1, FBXO8, ADAD1, CCL3L3, CIITA, FAM86B2, LBP, GABRA1, UCN2, BATF,
LRG1, FOLR3, LILRB5, SULT1A3, OLIG1, FAM156B, CT47A1, APOA4, NPSR1, CACNA1I, PAX5, PAX2, MBD3L5, OR6M1, PDE7B, DSG3, FOXR2, HBA1, LRRC55, OR4K1, LMO2, SHC2, GJB5, GJB4, GJA10,
TMEM191C, VSTM2B, APLN, SLC25A41, SLC25A47, PDZD9, ZBTB42, MYBPC1, DDN, RIMBP2, RIMBP3, KRT23, KRT20, KRT27, PNMA2, KRTAP21-1, NCF4, CNTNAP5, ADGRG4, GPR155, TMEM151A, HGF, HGD, ZNF467, OR5K4,
OR5K3, DGAT2L6, NOXO1, SLC35G4, UGT1A9, OR2A42, CD40LG, FABP1, CAMP, CELF6, SPATA31A3, SPATA31A5, CD14, OR8A1, PLAGL1, SLC46A2, SLC46A1, SERPINA10, SERPINA11, SDR9C7, KNG1, KRTAP27-1, IZUMO3, DUX4, LIPH,
RXFP1, TRH, SLC26A5, COLEC11, VWA5B2, TP73, AKR7L, FAM180A, CDH6, LCE1F, SLC5A2, MAP3K7CL, SLC6A4, FGF20, ARID3C, LRRD1, TNFRSF13B, CSRP3, NYAP2, ZNF14, ZACN, CT47B1, KLRC3, KLRC2, INHBC,
AGTR1, CCKAR, ELF5, UPK3A, FOLR1, FRG2, SIX2, TPBGL, SRPX2, MBNL3, ZNF853, HABP2, ZNF582, PLVAP, FABP9, RNF151, P2RY2, P2RY4, ACR, OR6T1, SYCP2, USH1G, FPR3, ZCWPW1, TAS2R39,
PRKAG1, NCAN, EFHB, E2F2, RLBP1, HDC, ACTL9, ACOT2, GGTLC2, SCRG1, SLFN14, OASL, DDX60L, PLCXD2, GGTLC3, PCDHB13, LTBP2, TUBA3D, CLDN1, IRF5, TNFRSF18, VSX2, SPDYE18, OR6C3, OR6C1,
OR6C4, DSG1, GAPDHS, CLDN8, MAG, OR8D4, LYSMD2, GOLGA6L4, GOLGA6L1, COL6A6, KRTAP22-1, KRTAP22-2, OR52D1, AMHR2, TMEM236, GOLGA7B, OR1N2, SCRT1, GGACT, IL4, IL5, ADGRG1, TPTE, MYH13, MYH15,
ARHGEF38, TBX3, CFAP45, C1QL4, C1QTNF9, CREB3L3, FAM186B, CRACR2A, CDK5R2, EXOC3L4, S100P, XAGE2, CSN3, PGLYRP4, GTSF1, OR6S1, MON1A, PPM1M, PPM1J, KRTAP15-1, ADIG, PP2D1, SOCS5, STARD8, ARHGAP15,
PNPLA5, GDF6, PCDHGC5, ACE2, OR2L13, PRG3, WDR93, DLK2, SMCP, HNF1B, HNF1A, CDKL4, OR10C1, ZBTB22, C4orf50, CLEC6A, LSM10, GATA2, HNRNPCL2, VSIG4, VSIG2, TRIM49B, C11orf21, KCND3, UGT2B7,
UGT2B4, GAPT, OR52E6, RASD2, RASD1, XKR5, TTR, MIOX, ASB5, OR52K2, PROX2, COMMD3, CYP2C8, APOBEC3H, KLHDC7B, SLC2A4, SLC2A2, TBC1D3F, TBC1D3H, TBC1D3L, CEACAM3, OR6C68, TAF9B, FMO3, C16orf96,
SPRR2D, KRT81, KRT83, KRT85, KRT86, OR2T2, AMY1A, HEYL, DUSP7, BMP10, BMP15, RHCG, SPEM1, MGAT4D, CXCL13, VN1R2, VGLL1, PNLIPRP1, GK2, A4GNT, AANAT, CLDN16, LCE3D, ZNF524, FKBP7,
PROP1, YPEL2, RAG2, OTOA, TMOD4, GOLGA6L7, TLE7, H1-6, NTAQ1, ANGPTL8, CFAP65, ALPG, H3C1, NEMP2, GRAMD2A, GUCY1A1, DNAI7, OPRPN, CBLIF, ACOD1, CFAP119, BNIP5, CLBA1, WASHC1, C1QTNF12,
FLACC1, CFAP100, PCARE, CFAP141, CGB3, ELOA2, H2BC3, RTL3, H4C9, H4C7, FAM236A, GARIN3, PRAMEF33, TEX55, CBLL2, TMEM270, H2AB1, MEIOSIN, CCDC197, SEPTIN12, UBE2L5, LY6L, SERTM2, PABIR3, SMIM43,
C20orf204, INSYN1, H2BC8, ZNF593OS, CIMAP1D, ZNF606-AS1, LINC02893, DUT-AS1, LNC-LBCS, PRR20G, TEX51, C3orf85, CIMIP7, TMEM278, OR2I1, CFAP144, SPATA31F1, LOC112267897, SPMIP2, SPMAP1, GOLGA6L24, LRTM3, KRABD1, GOLGA6L26, PRH1-TAS2R14
